Organism: Homo sapiens
Source: Enrichr library LINCS L1000 Chem Pert
Set type: genes differentially expressed after treatment with a drug or compound
Resource: https://clue.io/

Up-regulated or higher (139):
- AASS (aminoadipate-semialdehyde synthase)
- ABCA5 (ATP binding cassette subfamily A member 5)
- ABCA6 (ATP binding cassette subfamily A member 6)
- ADCYAP1 (adenylate cyclase activating polypeptide 1)
- ADGRE5 (adhesion G protein-coupled receptor E5)
- ADH5 (alcohol dehydrogenase 5 (class III), chi polypeptide)
- AKAP13 (A-kinase anchoring protein 13)
- AKIRIN2-AS1
- AKR1C2 (aldo-keto reductase family 1 member C2)
- ALDH1L1 (aldehyde dehydrogenase 1 family member L1)
- AMDHD2 (amidohydrolase domain containing 2)
- ANKRD17 (ankyrin repeat domain 17)
- AOX1 (aldehyde oxidase 1)
- AP1S1 (adaptor related protein complex 1 subunit sigma 1)
- APBB1 (amyloid beta precursor protein binding family B member 1)
- ARHGAP11A (Rho GTPase activating protein 11A)
- ARID5B (AT-rich interaction domain 5B)
- ASB6 (ankyrin repeat and SOCS box containing 6)
- ASMTL (acetylserotonin O-methyltransferase like)
- BHLHE40 (basic helix-loop-helix family member e40)
- BICD1 (BICD cargo adaptor 1)
- BTN2A2 (butyrophilin subfamily 2 member A2)
- C11orf71 (chromosome 11 open reading frame 71)
- CACNG4 (calcium voltage-gated channel auxiliary subunit gamma 4)
- CACNG5 (calcium voltage-gated channel auxiliary subunit gamma 5)
- CALM1 (calmodulin 1)
- CALU (calumenin)
- CAP2 (cyclase associated actin cytoskeleton regulatory protein 2)
- CAPN10 (calpain 10)
- CAPRIN1 (cell cycle associated protein 1)
- CASP1 (caspase 1)
- CAV2 (caveolin 2)
- CCDC106 (coiled-coil domain containing 106)
- CCDC59 (coiled-coil domain containing 59)
- CCL25 (C-C motif chemokine ligand 25)
- CCND2 (cyclin D2)
- CDC14A (cell division cycle 14A)
- CDK10 (cyclin dependent kinase 10)
- CFH (complement factor H)
- CHRNG (cholinergic receptor nicotinic gamma subunit)
- CLEC16A (C-type lectin domain containing 16A)
- CNOT6 (CCR4-NOT transcription complex subunit 6)
- CORO1A (coronin 1A)
- CXCR5 (C-X-C motif chemokine receptor 5)
- CYP2E1 (cytochrome P450 family 2 subfamily E member 1)
- DCAF10 (DDB1 and CUL4 associated factor 10)
- DICER1 (dicer 1, ribonuclease III)
- DKFZP434A062 (uncharacterized LOC26102)
- DNMT3L (DNA methyltransferase 3 like)
- DTNA (dystrobrevin alpha)
- DUSP22 (dual specificity phosphatase 22)
- DYRK2 (dual specificity tyrosine phosphorylation regulated kinase 2)
- EAF2 (ELL associated factor 2)
- EI24 (EI24 autophagy associated transmembrane protein)
- EPHA3 (EPH receptor A3)
- ERBIN (erbb2 interacting protein)
- ESR1 (estrogen receptor 1)
- ETV2 (ETS variant transcription factor 2)
- FOXC2 (forkhead box C2)
- FRY (FRY microtubule binding protein)
- GGT1 (gamma-glutamyltransferase 1)
- GPR107 (G protein-coupled receptor 107)
- GTPBP1 (GTP binding protein 1)
- GYG2 (glycogenin 2)
- H2BC8 (H2B clustered histone 8)
- HAVCR1 (hepatitis A virus cellular receptor 1)
- HIGD1B (HIG1 hypoxia inducible domain family member 1B)
- HIGD2A (HIG1 hypoxia inducible domain family member 2A)
- HMOX1 (heme oxygenase 1)
- HNRNPA3 (heterogeneous nuclear ribonucleoprotein A3)
- HSP90B1 (heat shock protein 90 beta family member 1)
- HSPA1A (heat shock protein family A (Hsp70) member 1A)
- IL22RA1 (interleukin 22 receptor subunit alpha 1)
- INVS (inversin)
- IRS4 (insulin receptor substrate 4)
- ITGA5 (integrin subunit alpha 5)
- ITGB1 (integrin subunit beta 1)
- ITGB2 (integrin subunit beta 2)
- ITGB3 (integrin subunit beta 3)
- ITGB5 (integrin subunit beta 5)
- KAZN (kazrin, periplakin interacting protein)
- L1CAM (L1 cell adhesion molecule)
- LDLRAP1 (low density lipoprotein receptor adaptor protein 1)
- LILRB3 (leukocyte immunoglobulin like receptor B3)
- LMO4 (LIM domain only 4)
- LOX (lysyl oxidase)
- MAP2K2 (mitogen-activated protein kinase kinase 2)
- MEIS3P1 (Meis homeobox 3 pseudogene 1)
- MT1G (metallothionein 1G)
- MTMR7 (myotubularin related protein 7)
- MVB12B (multivesicular body subunit 12B)
- NBR1 (NBR1 autophagy cargo receptor)
- NCR3 (natural cytotoxicity triggering receptor 3)
- NOX4 (NADPH oxidase 4)
- NPEPL1 (aminopeptidase like 1)
- NPHP4 (nephrocystin 4)
- NPTN (neuroplastin)
- NQO2 (N-ribosyldihydronicotinamide:quinone dehydrogenase 2)
- NRG1 (neuregulin 1)
- OAT (ornithine aminotransferase)
- OTOF (otoferlin)
- PCLAF (PCNA clamp associated factor)
- PNP (purine nucleoside phosphorylase)
- PPFIBP1 (PPFIB scaffold protein 1)
- PPFIBP2 (PPFIB scaffold protein 2)
- PPIA (peptidylprolyl isomerase A)
- PPP2R5D (protein phosphatase 2 regulatory subunit B'delta)
- PRCP (prolylcarboxypeptidase)
- PRKCI (protein kinase C iota)
- PROS1 (protein S)
- PRPF18 (pre-mRNA processing factor 18)
- PRX (periaxin)
- PTK2B (protein tyrosine kinase 2 beta)
- PTPN21 (protein tyrosine phosphatase non-receptor type 21)
- RAD50 (RAD50 double strand break repair protein)
- REEP4 (receptor accessory protein 4)
- SMNDC1 (survival motor neuron domain containing 1)
- ST8SIA3 (ST8 alpha-N-acetyl-neuraminide alpha-2,8-sialyltransferase 3)
- SYNGR3 (synaptogyrin 3)
- SYNRG (synergin gamma)
- TAF1A (TATA-box binding protein associated factor, RNA polymerase I subunit A)
- TCF12 (transcription factor 12)
- TG (thyroglobulin)
- TLCD3A (TLC domain containing 3A)
- TPI1 (triosephosphate isomerase 1)
- TRIM13 (tripartite motif containing 13)
- UBQLN2 (ubiquilin 2)
- UCP3 (uncoupling protein 3)
- ZNF783 (zinc finger protein 783)
- ZNF787 (zinc finger protein 787)
- ZNF79 (zinc finger protein 79)
- ZNHIT1 (zinc finger HIT-type containing 1)
- ZNHIT2 (zinc finger HIT-type containing 2)
- ZNHIT3 (zinc finger HIT-type containing 3)
- ZNHIT6 (zinc finger HIT-type containing 6)
- ZRSR2 (zinc finger CCCH-type, RNA binding motif and serine/arginine rich 2)
- ZSCAN12 (zinc finger and SCAN domain containing 12)
- ZWINT (ZW10 interacting kinetochore protein)
- ZXDB (zinc finger X-linked duplicated B)

Down-regulated or lower (140):
AANAT ABCC6 ABCF3 ACAT1 ACRV1 ACTB ACTR5 ADAM3A ADAM5 ADRB2 AHCYL2 ALAD ALDH6A1 ALOX12P2 ALOX15B AMD1 AMZ2 ANKHD1 ANO10 AOAH APOC4 ARAP2 ARL1 ASB1 ASGR2
ATP2A3 ATP6V1D B3GAT3 BAHD1 BECN1 BID BLVRA BMP1 BRCA2 BTC BTF3 C2CD2 CACFD1 CADM3 CALY CAPNS1 CAPRIN1 CASP2 CBLB CCL13 CCR10 CD6 CD86 CDH18 CENPM
CES3 CHD3 CHMP6 CISD1 CLUL1 CNOT4 COPB2 CPNE3 CXCR3 DAXX DDOST DDX19A DEGS1 DENND3 DENR DFFB DHRS7B DLK2 DNAJC4 DOK4 DPP4 DSP DUSP3 DUSP4 DYNLL1
EED EFCAB14 EFNA4 EGFR ELF4 ELK4 ERI3 ESS2 ETNK1 EVA1B EXOC2 FBN2 FBRS FCAR FGF18 FKBP15 FKBP4 FLAD1 FLJ11292 FOXK2 FRMD4B FXR1 GABPB1 GABRR2 GARS1
GAS7 GATA3 GFI1B GGTLC2 GMIP GNPDA1 GPX7 GTPBP4 GUCY1A2 H3-3B HAUS7 HLA-DMA HYOU1 INSIG1 JMJD6 LBR MAP4K4 MSH6 NIBAN1 NOP14-AS1 PHGDH PIN1 PLA2G4A PLEKHJ1 QTMAN
RAB27A RETREG1 RETREG2 RNMT RPS6KA1 SACK1E SATB1 SOCS2 ST3GAL5 STAT5B TARBP1 TIMM17B TOR1A WIPF2 WNT6

Gene list: CPC014 MCF7 24H-BRD-K40175214-10.0
